Organism: Homo sapiens
Source: Harmonizome dataset LINCS L1000 CMAP CRISPR Knockout Consensus Signatures
Set type: gene perturbation
Association: gene-gene associations by differential expression of gene A following perturbation of gene B
Measurement: gene expression by L1000 assay

Increased expression (250):
MAP7, HSPA1A, GRB7, TM4SF1, TFPI2, GUSBP3, HSPB8, DNAJC12, GALNT14, H2BC12, PDZK1, CRIP1, ADAMTS1, TSC22D1, DEFB1, CLU, KLF6, CRABP2, RHOBTB3, S100A10, SPR, MAP4K4, ATF3, LPIN1, HMOX1,
TARP, PCSK1, CA2, SRC, SLC1A1, BPGM, AQP3, WWC1, CENPE, NPIPB3, SLC7A11, PRKAG2, CST6, S100A2, HSPA5, SCRG1, FOSL2, DNAJA1, SPATA20, SGPL1, PDE4B, EIF1AY, NT5C2, SLC4A4, VAMP8,
PAPSS2, ZNF652, TNFRSF21, LRRC37A3, GTF2H2B, PFKP, ASS1, SMAD3, SPON1, FAM117A, PRKCA, HEATR1, PPP1R3C, H2BC9, MAP3K5, KRT14, ZNF165, NPR3, AP1S1, LINC00623, AUTS2, MBOAT7, KLK7, EMX2, SIK1,
OXA1L, HSPA8, RHOF, ABCG2, RAI14, CHGB, AP2B1, FAM30A, MMP10, PTEN, AGTR1, CTSZ, BEX3, PHB1, BTG3, KDM5D, WLS, AGO2, ADIRF, NR4A2, HERC5, ADA, ZSCAN18, CCT7, CD34,
CREM, OGA, PPP3CA, YWHAQ, ARID5B, UTP14A, SPAG9, CRYAB, CALCOCO2, TP53I3, DOCK4, FTO, ADM, ATXN3, HSP90AB1, SNF8, SLC27A2, SLC35F2, SLC12A2, SPRED2, ALDH7A1, ITCH, DPP4, BASP1, MYOF,
H1-2, ATP5F1B, SPINK2, CDC42SE1, MICA, AK2, GPX3, TSEN2, EEF1A2, PLK2, BICC1, ANXA11, HSPA4L, RHOC, GADD45A, TBL1XR1, CPB1, ASXL2, FLT3, CYP1B1, FABP5, MGLL, PHC3, TARBP1, SERTAD2,
CLDN10, SEZ6L2, PBX3, HIP1, ATP9A, CD99, KLK5, SLC2A5, PSMF1, SLC1A3, ETS1, BBOX1, FXYD2, RAB13, ZDHHC11, IL18, SLC17A3, PREPL, PSMB7, DNAJB1, SERPINB6, RIT1, MKLN1, CCDC6, GPRC5C,
ATP10A, PRDX1, MRPS2, DUSP10, RALGPS2, PLAU, CSRP2, GAL, REL, MAST4, OLR1, DUSP2, CDC42, BAG1, RAP1GDS1, TNFRSF10B, E2F2, SYCP2, VCAM1, KRT18, ECPAS, C2CD2, AHNAK, COG7, PDK4,
RFTN1, TFPI, FOXC1, CDH6, HSBP1, DMTF1, RGS2, TNFAIP1, AFF4, BAALC, HSPA6, PEA15, HOXB7, XPO7, TUFT1, QDPR, AXL, LGALS1, KLHL24, OGT, SLC16A4, MSMB, NME4, NOTCH2NLA, PRAME,
BICD1, IFI44L, ALOX5AP, ABI2, SELL, SLC17A1, RBMS2, IFIT3, SKIC8, PARP2, ACLY, INPP4B, EEF1D, SLC34A2, PSMD10, STON1, PPFIBP2, FXR1, MEIS1, TACSTD2, PFKFB3, QPRT, RAB1A, CA12, SAV1

Decreased expression (249):
C2CD5, CHST2, GPX2, LYZ, POU2AF1, IGFBP5, LGR5, PLN, PLBD1, ASPN, UCP2, DLK1, CCL20, LUM, MGP, IGF1, CDC20, SERPINF1, HS2ST1, COL6A3, LSM5, AKR1C2, NELL2, PCNA, VSNL1,
CXCL12, EPS8, SPTSSA, IL33, CIAO3, OLFM4, TXNDC9, AKR1C1, SERPINA1, SEMA3C, TIMP3, S100A8, S100P, DPYD, SLC16A1, COL1A2, CFI, CSF2RB, RNF128, MPZL2, AKAP1, MAFB, PLOD2, TXNIP, POSTN,
PCP4, CEACAM5, MFAP5, AKR1C3, ADAM9, PTGER3, SFRP4, ZNF423, FGG, RTN2, NRN1, NID1, FBLN1, RARRES2, TMEM70, H1-0, XIC, MT1E, BGN, SNX5, CTSH, KPNA3, CLEC7A, COL3A1, TFF3,
AFP, MTERF3, CADPS2, ENO2, ALDH1A1, SUB1, FUCA1, ANPEP, GPC3, MXRA5, ID1, LDB3, SPARC, ALOX5, MANSC1, COL14A1, PEG3, ITIH2, C2, ADORA2B, GAS1, TNNC1, ARID4A, SPEN, SUCLG2,
MICU2, CD163, CEL, CEACAM6, TAGLN, TMT1A, CNTN1, GSAP, HAMP, MYL2, INSIG1, HPGD, MYBPC1, APOB, SLC25A11, CXCL13, CD74, CD38, PLAAT4, PIP5K1B, CXCL9, C3, CILP, IARS2, ALDH1A2,
TIMM9, SMC1A, PLEKHB1, CKM, LY96, C4BPA, A2M, TOX3, MYBPC2, PADI2, HNRNPA3, TPPP3, IQGAP2, ST6GAL1, CD46, CRISPLD2, HLA-DPA1, CCL19, MB, AHSG, KRT15, TOR3A, TNNI2, PACSIN2, DMD,
NPM3, PRDX2, TNNC2, FXYD3, SAA4, BTG2, SELENOP, PIM2, ITPR3, AVL9, SDC2, MT1G, RFC5, CSNK1E, LTF, PDLIM7, FABP7, CAV1, RNASET2, ALB, DCHS1, CAPN3, STK38L, PLSCR3, SLC19A2,
FRZB, ACTA1, OGFOD3, FILIP1L, FZD5, KLHL41, NAT1, SDC1, ADH1C, TGFB1I1, FCGR2A, MARCKSL1, DES, ITGA6, GBP1, RAP2A, CPVL, APOC2, BCHE, BTBD3, PDLIM3, FABP1, GGH, KLF5, MYH2,
CMAHP, MT1F, FAM162A, COL15A1, PDE4A, CTDSPL, ERLIN2, ZBTB18, S100A12, ACSL5, STEAP3, AK4, CHRDL1, IDH2, DPT, HSDL2, C7, ZBTB16, NFE2L3, MOXD1, MYL1, DHFR, PDLIM5, TBC1D9, DCN,
SLIT2, C1R, ELF5, MYOT, RPS6KA5, H2AX, SLC6A14, EFEMP1, TM6SF1, AZF1, PYGB, GBE1, ZFPM2, GNA14, SLC37A4, RALGDS, AMBP, LDLRAD4, CYP27A1, DNAJB6, MT1H, TNC, EPS15, CCDC47

Set: STK24
serine/threonine kinase 24. This gene encodes a serine/threonine protein kinase that functions upstream of mitogen-activated protein kinase (MAPK) signaling. The encoded protein is cleaved into two chains by caspases; the N-terminal fragment (MST3/N) translocates to the nucleus and promotes programmed cells death. There is a pseudogene for this gene on chromosome X. Alternative splicing results in multiple transcript variants. [provided by RefSeq, Nov 2013] (NCBI Entrez Gene Database, 8428)
Link: https://ncbi.nlm.nih.gov/gene/8428
